Organism: Homo sapiens
Source: Enrichr library LINCS L1000 Chem Pert
Set type: genes differentially expressed after treatment with a drug or compound
Resource: https://clue.io/

Up-regulated or higher (69):
- FABP4 (fatty acid binding protein 4)
- PTX3 (pentraxin 3)
- PLEKHM1 (pleckstrin homology and RUN domain containing M1)
- MTHFD2 (methylenetetrahydrofolate dehydrogenase (NADP+ dependent) 2, methenyltetrahydrofolate cyclohydrolase)
- MARS1 (methionyl-tRNA synthetase 1)
- NIBAN1 (niban apoptosis regulator 1)
- CDC42BPA (CDC42 binding protein kinase alpha)
- CASK (calcium/calmodulin dependent serine protein kinase)
- STC2 (stanniocalcin 2)
- CFD (complement factor D)
- ERAP1 (endoplasmic reticulum aminopeptidase 1)
- IGKC (immunoglobulin kappa constant)
- STEAP3 (STEAP3 metalloreductase)
- DIAPH2 (diaphanous related formin 2)
- FTH1 (ferritin heavy chain 1)
- NMRK1 (nicotinamide riboside kinase 1)
- CBS (cystathionine beta-synthase)
- YARS1 (tyrosyl-tRNA synthetase 1)
- TRIB3 (tribbles pseudokinase 3)
- YBX3 (Y-box binding protein 3)
- SLC1A4 (solute carrier family 1 member 4)
- IFRD1 (interferon related developmental regulator 1)
- CEBPB (CCAAT enhancer binding protein beta)
- ADGRG1 (adhesion G protein-coupled receptor G1)
- GPX2 (glutathione peroxidase 2)
- PLAC8 (placenta associated 8)
- ARHGEF2 (Rho/Rac guanine nucleotide exchange factor 2)
- SHMT2 (serine hydroxymethyltransferase 2)
- PDGFA (platelet derived growth factor subunit A)
- PLPP2 (phospholipid phosphatase 2)
- MLPH (melanophilin)
- SLC7A11 (solute carrier family 7 member 11)
- PHGDH (phosphoglycerate dehydrogenase)
- BEX3 (brain expressed X-linked 3)
- PIK3C2B (phosphatidylinositol-4-phosphate 3-kinase catalytic subunit type 2 beta)
- AARS1 (alanyl-tRNA synthetase 1)
- SPINK1 (serine peptidase inhibitor Kazal type 1)
- EIF4EBP1 (eukaryotic translation initiation factor 4E binding protein 1)
- S100P (S100 calcium binding protein P)
- LCN2 (lipocalin 2)
- XPOT (exportin for tRNA)
- HP (haptoglobin)
- MAP1B (microtubule associated protein 1B)
- AKR1B10 (aldo-keto reductase family 1 member B10)
- DDIT4 (DNA damage inducible transcript 4)
- ASNS (asparagine synthetase (glutamine-hydrolyzing))
- MT1M (metallothionein 1M)
- SRD5A1 (steroid 5 alpha-reductase 1)
- CYP4B1 (cytochrome P450 family 4 subfamily B member 1)
- SLC7A1 (solute carrier family 7 member 1)
- NQO1 (NAD(P)H quinone dehydrogenase 1)
- HSD17B11 (hydroxysteroid 17-beta dehydrogenase 11)
- MYO10 (myosin X)
- TXNRD1 (thioredoxin reductase 1)
- CAST (calpastatin)
- HEY1 (hes related family bHLH transcription factor with YRPW motif 1)
- CDKN2A (cyclin dependent kinase inhibitor 2A)
- PCK2 (phosphoenolpyruvate carboxykinase 2, mitochondrial)
- ANXA1 (annexin A1)
- ATF4 (activating transcription factor 4)
- PSAT1 (phosphoserine aminotransferase 1)
- PYCARD (PYD and CARD domain containing)
- GBP2 (guanylate binding protein 2)
- SEMA5A (semaphorin 5A)
- CPD (carboxypeptidase D)
- KRCC1 (lysine rich coiled-coil 1)
- WARS1 (tryptophanyl-tRNA synthetase 1)
- RPL37A (ribosomal protein L37a)
- SLC39A8 (solute carrier family 39 member 8)

Down-regulated or lower (58):
- HMGCR (3-hydroxy-3-methylglutaryl-CoA reductase)
- CD24 (CD24 molecule)
- PSD3 (pleckstrin and Sec7 domain containing 3)
- SPARC (secreted protein acidic and cysteine rich)
- NREP (neuronal regeneration related protein)
- HMGB3 (high mobility group box 3)
- FGF9 (fibroblast growth factor 9)
- CCN2 (cellular communication network factor 2)
- IFI27 (interferon alpha inducible protein 27)
- IER3 (immediate early response 3)
- PDLIM4 (PDZ and LIM domain 4)
- VCAN (versican)
- MSMO1 (methylsterol monooxygenase 1)
- BIRC5 (baculoviral IAP repeat containing 5)
- TM4SF1 (transmembrane 4 L six family member 1)
- HMGCS1 (3-hydroxy-3-methylglutaryl-CoA synthase 1)
- GRB14 (growth factor receptor bound protein 14)
- CPB1 (carboxypeptidase B1)
- AMD1 (adenosylmethionine decarboxylase 1)
- TBC1D9 (TBC1 domain family member 9)
- FDFT1 (farnesyl-diphosphate farnesyltransferase 1)
- IGFBP7 (insulin like growth factor binding protein 7)
- COL1A2 (collagen type I alpha 2 chain)
- SKIC8 (SKI8 subunit of superkiller complex)
- CDC45 (cell division cycle 45)
- CETN2 (centrin 2)
- CFI (complement factor I)
- CRIP1 (cysteine rich protein 1)
- ALDOC (aldolase, fructose-bisphosphate C)
- LGALS1 (galectin 1)
- S100A4 (S100 calcium binding protein A4)
- SQLE (squalene epoxidase)
- NEFH (neurofilament heavy chain)
- IDI1 (isopentenyl-diphosphate delta isomerase 1)
- ATP5MC1 (ATP synthase membrane subunit c locus 1)
- SFN (stratifin)
- CDH2 (cadherin 2)
- IGFBP6 (insulin like growth factor binding protein 6)
- SGCB (sarcoglycan beta)
- NKX3-1 (NK3 homeobox 1)
- SOX4 (SRY-box transcription factor 4)
- GRWD1 (glutamate rich WD repeat containing 1)
- FADS2 (fatty acid desaturase 2)
- MAP7 (microtubule associated protein 7)
- ECM1 (extracellular matrix protein 1)
- PNP (purine nucleoside phosphorylase)
- STMN1 (stathmin 1)
- LUM (lumican)
- NSDHL (NAD(P) dependent 3-beta-hydroxysteroid dehydrogenase NSDHL)
- CHEK2 (checkpoint kinase 2)
- FASN (fatty acid synthase)
- COL1A1 (collagen type I alpha 1 chain)
- IGFBP5 (insulin like growth factor binding protein 5)
- PLAT (plasminogen activator, tissue type)
- MAGED1 (MAGE family member D1)
- KCTD12 (potassium channel tetramerization domain containing 12)
- CXCL14 (C-X-C motif chemokine ligand 14)
- ENPP2 (ectonucleotide pyrophosphatase/phosphodiesterase 2)

Gene list: LJP005 HEPG2 24H-neratinib-3.33
